Organism: Homo sapiens
Source: Harmonizome dataset GEO Signatures of Differentially Expressed Genes for Viral Infections
Set type: virus perturbation
Association: gene-virus associations by differential expression of gene following viral infection
Measurement: gene expression by microarray

Increased expression (300):
USP25 ORC3 PSMA5 SPN PARP3 BTBD10 ZNF705A EBI3 NRK PTPN22 CCDC169 HRH2 BIN3 G3BP2 OLIG1 APOF ALKBH1 LRRC25 VPS35L MTHFR MLKL USP18 PSMD4 NDUFV2 GPR87
GDA PSAPL1 ADAR KARS1 NSRP1 TTF2 FES DOP1A TENT5A FCER1G LILRB3 SLC39A1 CEACAM1 MRPL15 ABCC4 ATAT1 NAA20 DHX58 HOXB1 EMP3 DERL1 SGCB BNIP1 DCUN1D5 BTBD17
GAS7 SCO1 TTC39B LOC101929327 LGALS3 SYT8 CYSLTR2 PSMA2 BATF THSD7B C8B PAK5 STOML3 HMGA1 TBX10 ELAVL3 IL1R2 ADAT2 TMEM132B TNIP3 C5orf46 ADGRG7 TIMELESS STEAP1 TIPIN
PARP8 LAG3 VSTM5 ETFDH SGPL1 DSCAM VCAM1 ARHGEF37 STING1 CDC34 PTPRO NME8 OR2AG2 LMO4 CCL4 KHDC1L DSC2 SDCBP2 OR7G3 SCYL3 TUBA3E FZR1 TAFA4 AIMP1 SERPINB4
NUDT15 TRIM7 PPP1R15B MPEG1 NFAM1 COL19A1 FCN1 CBL NOL12 ACSL6 AIDA TRIM26 FXYD5 ADAM12 SHISA5 GRAMD2B TMCO2 PPP1R17 IFITM3 ZNF536 FCGR1A LOC728637 RPF2 RNF139 PNPT1
C5AR1 PMPCA SLC39A11 H3C4 DOCK8 UTP18 GABRA1 C1QL1 ELP5 CENPO CCDC66 SCUBE3 OR52K2 SPOCK1 GJB4 CAMK1D ECE2 CCDC88B RTP4 TRIM6-TRIM34 MARCHF5 GPR20 FMR1 CACNA1E IZUMO3
HAND2 BRCA2 INHBC SLC49A3 GINS1 ZNF143 ARHGAP9 AKR1B10 MCM6 OR4D11 FTSJ3 GSDME CARHSP1 TRIM21 CWC27 MGAT4A IL17RA GARS1 CCL19 GLRA1 CCNYL1 IRF9 OAS1 CST7 KIF5C
BID ADGRD1 APOA1 LGALS3BP POLD3 WTAP GNG12 CHRNA1 HTR7 PPP2CA PHETA2 ITGA7 GJB3 OR8K5 KCNV1 NPVF DHFR GJB1 SPIC CD7 TIMM8A CKAP5 MYH15 PDE1C DRD4
BDP1 WDR19 SLC15A4 AFP INA THEMIS2 SCAMP2 CXCL10 NUP88 KCMF1 SEPTIN12 PLEKHM2 TUT4 LIN28B PPIG ANKFY1 CADM3 PPIF SIGLEC1 SRA1 ZDHHC11 SLC30A10 POLR1C PSMA7 NMI
TNFRSF10A HOXB8 PAH PSMB11 TREX1 SLC25A22 FGF21 NCR1 PIWIL4 IFNG SDE2 ARHGDIB HCN3 TRMT6 PPP4R3A ANKIB1 OAS2 MSH6 CD244 STYK1 TRHDE RIOX2 XPO5 IL12RB1 NXPH2
IL10 BASP1 TP63 PAX3 ATF7IP2 PTPRH SYCE1L PML GLYAT PRAF2 PSMB10 LIPN PITPNA FGR NPTX2 MRPL30 PKP1 DAXX CAVIN3 XAF1 ENAM AK2 PRSS2 PMS1 MRPL13
METTL1 TASL PARP10 COX18 EIF4ENIF1 GPBP1 JAKMIP3 GRID2 TDRD7 MCM10 WDHD1 S100A4 CNOT6L HERC6 EXOSC9 ARSB CWH43 OLFM4 CYP1B1 KCNAB2 ESF1 ELF3 PYCARD OR2M3 HOXD13

Decreased expression (300):
ATRN NYX CEP250 SYNJ2BP PCDHGA1 ACVR2A EXTL1 CMTM2 SPICE1 TMEM109 ACAD8 EFNA4 FAT3 IQCH TRIM23 HOOK3 SELENOM GPC5 WDR90 VPS33B SRPK2 GTF2H5 SERPINB13 HAPLN1 MSX2
FBXL3 LRP5 MAP3K2 PITX2 ITGA9 KIAA1217 PLCB4 ZMYM2 PCDHB14 ANKRD27 HS3ST5 LPAR3 AMOT ZNF704 HELZ PDGFA UNCX PXMP4 MAN1B1 CDC23 ZMYM5 MARCHF2 CPD BEND7 ADD2
DZIP1L KIAA0586 GUCY2D TERF2IP CDK10 RUSF1 SAMD11 RB1CC1 MAPK3 PYGO1 UMODL1 CBFA2T3 MYB IGSF10 PMP22 TCERG1L RC3H1 CD59 GABRB3 SWT1 PTGR2 FBXO25 ZNF385B CNTN1 NOS1
FGF16 TTPAL FAM50B ING1 CABS1 PRKG1 CTNNA1 CALB2 PDE3A ACSS3 TBC1D9B DAB1 GPD1L IDH3G B4GALNT3 FGF6 PCDHB12 CERT1 ACTR3B ODAPH MDM4 DDB1 QKI ARID1B MIB1
TANC1 CCKAR DHTKD1 CRELD1 NHERF4 IDS KIRREL2 TEX46 FGB C11orf87 CDK14 CLDN5 LRRC23 PTH ULK2 RGS3 SULT6B1 SUDS3 CPVL LRFN5 MEP1B SYVN1 CISD1 FBN2 TMEM245
UTS2 BRI3 RMND5A UBE3B POU2F3 OR6F1 PAK4 COPS7B HMX2 EVC2 DSTYK CSNK1G3 ALCAM KLHDC2 PURG CARF CLEC4F COMMD3-BMI1 TAC1 USP9X DHX57 CUL9 GML RING1 NALF1
SNX29 SMAD5 RNASE9 XPNPEP2 NTSR2 TPP1 ALDH4A1 VKORC1 HINT2 IPMK OR2L2 LIN7C ASPA SP3 UPF3B OR4M1 SFXN4 PARD3 LRATD2 INSR TBCK AGXT ANKRD53 GPA33 BRAF
NELL2 DGKE CDCP2 SPINT4 VEPH1 TTLL1 RPL8 TOM1 OR2T4 XK KLHL17 ADCY1 OCM MXD4 LYZL6 STOX2 LMTK1 TCFL5 MGAT5 PPP1R1C ERBB2 CDKL5 SLC22A7 STRBP RASL11B
ARHGAP44 MANEA SRR MAP3K12 LEMD3 CFAP210 GBX2 LETMD1 NHLH1 KANK2 VPS53 ATP6V1B1 FABP2 PLEKHG6 MAST4 CDIPT ELAPOR1 CD81 RBM6 CACNA1B ADRB2 STX17 ENKUR TMEM106B TLK1
IFT38 ZNF362 PRADC1 CNN2 PDE8B TOB2 MSH4 CASP2 ROBO2 ASH1L PCBP4 CELA1 RBM12B FZD4 EGFL7 PBXIP1 CTNS ARHGAP36 SZT2 GULP1 STAG1 TAS2R39 IGFBP1 STARD8 ZFP92
TNR BRWD1 MYH13 TRPA1 MDH2 RAB11B ANKRD2 MRPL24 AVPR2 TMEM50B HP1BP3 ANKRA2 OR4K15 MARF1 ADGRF2P DYNC1LI2 LRFN2 ADGRL1 NDUFB5 DOCK9 DAAM2 TYRO3 C8orf33 ANXA5 CDH8
P2RY4 TMEM215 ECPAS GCK SLCO6A1 DYNLT2 INSM1 MYOZ1 ADCK1 IFT25 KCNQ4 EIF2S3 C12orf71 TRHR IGSF23 TTLL7 TDRD1 C1QTNF12 ATRNL1 MARCHF4 OR5L2 ZRANB1 GPR139 NAXE FBXO24

Set: A_CA_04_2009_4dayMOI-10^3_None_GSE37569
Study: GSE37569
Link: http://www.ncbi.nlm.nih.gov/geo/query/acc.cgi?acc=GSE37569
